AR knockdown 96h A375
Homo sapiens, Enrichr library L1000 Kinase and GPCR Perturbations

Set type: genes differentially expressed after knockdown, knockout, mutation or overexpression of the named gene
Resource: https://clue.io/

Up-regulated or higher (300):
AAK1, ABCC8, ADARB2, AFF3, AGFG2, AKAP10, AKAP17A, AKAP5, AMBRA1, ANKLE2, ANKMY1, AP4E1, AP4S1, APOC4, ARFGEF2, ARFIP2, ARHGDIG, ASB1, ATOSB, ATP6V0A2, ATP6V0B, ATXN2, ATXN7L1, AVPR1A, B4GALT7,
BECN1, BET1L, BLK, BMP2K, BRSK2, BSDC1, C10orf88, C22orf46P, C2orf42, CABP1, CACNA1A, CACNA1G, CAMK2A, CARD14, CAV3, CBFA2T2, CBLB, CCDC40, CCDC82, CCNH, CCR4, CCR8, CCS, CDH8, CDK17,
CDK5R1, CDYL, CEBPA, CELF1, CEP250, CGGBP1, CGREF1, CHRM4, CHRNA1, CIAO1, CIITA, CLTC, CMKLR2, COPB2, CPLANE2, CPT2, CRHR1, CRYGA, CSNK1G1, CTRL, CUL7, CYP2R1, DCAF8, DENND4B, DEPDC5,
DGCR6L, DHX58, DLGAP1, DNAH2, DNAJC16, DOCK6, DPY19L1P1, DYRK1B, E2F3, EPM2A, EXOC7, FBXL8, FBXO41, FBXW10B, FLJ13224, FLJ22184, FOXD3, FUBP3, GALK2, GCC1, GDF11, GIGYF2, GMIP, GOLGA3, GOLGB1,
GON4L, GPR45, GPR63, GRM2, GTF3C5, GUCY1A2, H2AC11, H2AP, H2BC3, HABP4, HERC4, HIC2, HLA-DRB4, HOXD12, HPCAL4, HPS1, HTRA2, HUS1, HUWE1, IDUA, IFNB1, IL10, IL25, INPP4A, INSL4,
INSR, IRAK4, IRGQ, ITPR2, KCNC4, KCNJ4, KCNK13, KCNV1, KDM4C, KDM6B, L3MBTL1, LBX1, LMF1, LOC100127972, LOC282997, LOC730227, LPAR2, LRIG2, LRRC3, MAP2K4, MAU2, MCF2, MCF2L-AS1, MCFD2, MDM2,
MED8, MEGF6, MIEF1, MKLN1, MOG, MPIG6B, MTERF4, MTF1, MTRF1, MUS81, MUSK, MXD4, MYL5, MYOD1, NABP1, NCDN, NECAB2, NFKB2, NGDN, NLRP1, NT5M, OAZ3, OGA, OSBP, PACC1,
PAOX, PARG, PAX1, PAX7, PCDHA10, PCDHGA3, PCDHGA9, PCGF3, PDCD6, PEX16, PGF, PHAF1, PHKG2, PICALM, PIDD1, PIGL, PIK3C3, PKNOX1, PLCB2, PLEKHO2, PLOD3, POU3F3, PPIA, PPP1R10, PPP4R2,
PPP4R3B, PPP6R2, PRAF2, PRKG1, PUM1, PVT1, R3HDM1, RAB4B, RAB7A, RAPSN, RCVRN, RGS12, RHCE, RHD, RLBP1, RNF121, RNF25, RNF41, RPL37, RPL39, RPL7, RPL7A, RPLP1, RPP38, RPS24,
RPS2P45, RRN3P1, RUNX1, SARDH, SCAND2P, SEC23IP, SH2D3C, SHH, SKIC2, SLC12A4, SLC25A14, SLC66A3, SLC6A7, SLC7A4, SLC8A1, SMARCA4, SNAPC4, SOX1, SOX4, SPTLC2, SSTR1, STAT1, STAT5A, STUM, SUPT20H,
TBX1, TCF3, TEC, TECTA, TEX13B, TEX41, TJP1, TM2D1, TMEM8B, TNFRSF4, TNK2, TRD, TREH, TRIM27, TRIM62, TRIP11, TRPC2, TRPC7, TTC38, TXK, UBE3B, UBR2, UBXN1, UGGT1, URB1,
USP15, USP22, USP33, UTF1, VPS53, VPS9D1, VWA7, WBP1L, WDR45, WDR46, XCR1, ZFYVE9, ZIC4, ZKSCAN5, ZMYND8, ZNF205-AS1, ZNF273, ZNF335, ZNF460, ZNF518A, ZNF614, ZNF7, ZNF764, ZNF79, ZZEF1

Down-regulated or lower (300):
ACOT9, ACSBG2, ACTB, ACTG1, ADAM18, ADAM2, ADAM20, ADAM29, ADAM5, ADAMTS3, ADCY10, ADGRB3, ADGRG1, ADRA1A, AKAP3, AKAP4, AKAP6, AKIRIN2-AS1, ALK, AMOT, ANP32CP, ARFRP1, ASIC4, BEAN1, BIRC5,
BRF1, BTNL2, C13ORF41, CADM4, CAMK2B, CAMTA1, CAPZA1, CASC3, CASR, CAST, CBFB, CBX5, CBX8, CCDC57, CCT8, CDC23, CDC25C, CDC5L, CDC6, CDK2, CDKN2C, CDT1, CENPO, CEP43, CEP72,
CETN3, CFL1, CHAF1A, CHRNB3, CIRBP, CLOCK, CNOT9, CNTLN, COIL, COL19A1, COL4A3, COL4A4, COQ8B, CPNE7, CRHR2, CT62, CUL3, CYC1, CYCS, CYLC1, CYLC2, DARS2, DAZAP1, DBH, DCAF15,
DDX11, DDX4, DHODH, DRICH1, E2F1, ENOPH1, EPHA3, EPHA5, EPO, EPRS1, ERAP1, EYA3, FABP2, FAM66D, FBXO22, FCN2, FKBP6, FLT4, FOXN1, FSHR, FZR1, GCGR, GEMIN7, GJA8, GJA9,
GJB3, GK2, GLP1R, GLP2R, GLRA1, GNPDA1, GPATCH4, GPX5, GRIK3, GSTT4, GUCY2F, H2AX, HFE, HGH1, HOXA2, HR, HTR1D, HTR5A, HTR6, HYDIN, ICMT, IFNA10, IFNA16, IFNA2, IFNA4,
IFNA5, IFNW1, IGHG1, IL1RAPL2, IL22, IPO9, ITSN1, JPH2, JPT2, KAT8, KCNA4, KDM4D, KIAA0509, KIAA1654, KIF24, KIR3DX1, KLHL20, KLHL29, KRT19P2, LDHAL6B, LDHB, LINC00474, LMO1, LOC100130331, LOC100130741,
LOC145678, LOC729799, LOC79999, LPA, LPAL2, LRRC40, MAGEC3, MAST2, MBD2, MBL1P, MCM2, MKRN2, MPL, MT2A, MTMR8, MTNR1A, MVK, MYO3A, NCAPD2, NDUFA9, NEK2, NENF, NKX6-1, NOS1, NOX5,
NPAP1, NPHP1, NPVF, NPY2R, NPY6RP, NSUN7, NTRK3, NUDT7, NUFIP1, NUP188, NUP205, NUP54, NUP93, OPA1, OPRM1, OR10H2, OR12D2, OR12D3, OR2B2, OR2B6, OTUD4, PARP1, PCDHB17P, PCDHGB6, PDE1C,
PEX14, PGAM1, PGK2, PIN1, PKMYT1, POLR2C, POLR2J2, POU4F2, PPP1R3A, PPP2R5D, PPP5C, PPY2P, PRDM5, PRKCA, PRM2, PRMT2, PRO2012, PRPS1L1, PSMB8, PSME3IP1, RAB3D, RBBP9, RCE1, REEP2, RFPL3S,
RHEB, RHO, ROS1, RPA1, RPL32, RPS10, RPS15A, RRP15, RRP8, RTEL1, RTF2, SAP30, SCTR, SDHD, SEMA4F, SHCBP1L, SHMT1, SHPK, SIVA1, SLC15A1, SLC18A1, SLC19A1, SLC25A24, SLC25A30, SLC35B1,
SLC38A1, SLC6A2, SMARCD1, SMO, SMYD5, SNTB2, SPAM1, SPINT3, SRRM1, SUMO3, SUV39H1, SYDE1, SYT2, TAF6L, TAS2R4, TEX13A, TFDP1, TFDP3, TH, THOC7, TIMELESS, TLL1, TNKS, TNNI3K, TP63,
TRAIP, TRGV5, TROAP, TRPM3, TRPV5, TSBP1, TTLL4, TUBA8, TUBB7P, UBE2D4, UBE2L6, UBQLN3, UNC5C, UNC93A, USP2, USP29, USP49, VN1R1, YBX2, YIF1B, YJU2, YY2, ZFPL1, ZNF16, ZNF471
